Organism: Homo sapiens
Source: Harmonizome dataset Tahoe Therapeutics Tahoe 100M Perturbation Atlas
Set type: drug perturbation
Association: gene-drug perturbation associations by differential expression of gene following drug perturbation
Measurement: gene expression by RNA-seq

Increased expression (100):
- VIM (vimentin)
- TXNRD1 (thioredoxin reductase 1)
- TM4SF1 (transmembrane 4 L six family member 1)
- ERRFI1 (ERBB receptor feedback inhibitor 1)
- RAI1 (retinoic acid induced 1)
- GPRC5A (G protein-coupled receptor class C group 5 member A)
- SLC4A7 (solute carrier family 4 member 7)
- ARHGAP5 (Rho GTPase activating protein 5)
- FTH1 (ferritin heavy chain 1)
- SCD (stearoyl-CoA desaturase)
- WWTR1 (WW domain containing transcription regulator 1)
- PSD3 (pleckstrin and Sec7 domain containing 3)
- AHNAK (AHNAK nucleoprotein)
- LOC112694756 (uncharaterized LOC112694756)
- SLC38A2 (solute carrier family 38 member 2)
- GPAT3 (glycerol-3-phosphate acyltransferase 3)
- ASAP1 (ArfGAP with SH3 domain, ankyrin repeat and PH domain 1)
- MT2A (metallothionein 2A)
- MACF1 (microtubule actin crosslinking factor 1)
- EREG (epiregulin)
- ANGPTL4 (angiopoietin like 4)
- SLC20A1 (solute carrier family 20 member 1)
- ZMYND8 (zinc finger MYND-type containing 8)
- BCAR3 (BCAR3 adaptor protein, NSP family member)
- CAPN2 (calpain 2)
- PODXL (podocalyxin like)
- ASAP2 (ArfGAP with SH3 domain, ankyrin repeat and PH domain 2)
- IGF2BP3 (insulin like growth factor 2 mRNA binding protein 3)
- TMEM41B (transmembrane protein 41B)
- MT1X (metallothionein 1X)
- ITGB1 (integrin subunit beta 1)
- EEF2 (eukaryotic translation elongation factor 2)
- PHLDB2 (pleckstrin homology like domain family B member 2)
- TRIP12 (thyroid hormone receptor interactor 12)
- FLNB (filamin B)
- SPRY4 (sprouty RTK signaling antagonist 4)
- PHLDA1 (pleckstrin homology like domain family A member 1)
- RASSF8 (Ras association domain family member 8)
- UAP1 (UDP-N-acetylglucosamine pyrophosphorylase 1)
- CMIP (c-Maf inducing protein)
- SERPINE1 (serpin family E member 1)
- ATP2B4 (ATPase plasma membrane Ca2+ transporting 4)
- RTN4 (reticulon 4)
- NAV2 (neuron navigator 2)
- PYGB (glycogen phosphorylase B)
- YEATS2 (YEATS domain containing 2)
- EEF1A1 (eukaryotic translation elongation factor 1 alpha 1)
- SRGAP1 (SLIT-ROBO Rho GTPase activating protein 1)
- SERPINB9 (serpin family B member 9)
- PYGL (glycogen phosphorylase L)
- UPP1 (uridine phosphorylase 1)
- EZR (ezrin)
- EGR1 (early growth response 1)
- EMP1 (epithelial membrane protein 1)
- SERPINB1 (serpin family B member 1)
- LOXL2 (lysyl oxidase like 2)
- USP34 (ubiquitin specific peptidase 34)
- SMURF2 (SMAD specific E3 ubiquitin protein ligase 2)
- CENPF (centromere protein F)
- MT1E (metallothionein 1E)
- IFNGR2 (interferon gamma receptor 2)
- TFPI (tissue factor pathway inhibitor)
- GCNT2 (glucosaminyl (N-acetyl) transferase 2 (I blood group))
- KLF6 (KLF transcription factor 6)
- MKI67 (marker of proliferation Ki-67)
- APP (amyloid beta precursor protein)
- DPYSL2 (dihydropyrimidinase like 2)
- CDCP1 (CUB domain containing protein 1)
- RAB27B (RAB27B, member RAS oncogene family)
- UACA (uveal autoantigen with coiled-coil domains and ankyrin repeats)
- TPM4 (tropomyosin 4)
- RAPH1 (Ras association (RalGDS/AF-6) and pleckstrin homology domains 1)
- YBX3 (Y-box binding protein 3)
- PTPN12 (protein tyrosine phosphatase non-receptor type 12)
- RAP2B (RAP2B, member of RAS oncogene family)
- KPNA4 (karyopherin subunit alpha 4)
- DYNC1H1 (dynein cytoplasmic 1 heavy chain 1)
- SPRED2 (sprouty related EVH1 domain containing 2)
- DNTTIP1 (deoxynucleotidyltransferase terminal interacting protein 1)
- ZEB1 (zinc finger E-box binding homeobox 1)
- AHNAK2 (AHNAK nucleoprotein 2)
- B4GALT5 (beta-1,4-galactosyltransferase 5)
- LRRFIP1 (LRR binding FLII interacting protein 1)
- ITGB4 (integrin subunit beta 4)
- ITPR3 (inositol 1,4,5-trisphosphate receptor type 3)
- OSMR (oncostatin M receptor)
- CEP170 (centrosomal protein 170)
- RB1CC1 (RB1 inducible coiled-coil 1)
- RABGEF1 (RAB guanine nucleotide exchange factor 1)
- PRRC2A (proline rich coiled-coil 2A)
- RPS6KA3 (ribosomal protein S6 kinase A3)
- BIRC2 (baculoviral IAP repeat containing 2)
- RGS4 (regulator of G protein signaling 4)
- IL6ST (interleukin 6 cytokine family signal transducer)
- PLAUR (plasminogen activator, urokinase receptor)
- MYC (MYC proto-oncogene, bHLH transcription factor)
- CXCL8 (C-X-C motif chemokine ligand 8)
- MYH9 (myosin heavy chain 9)
- IGF2BP2 (insulin like growth factor 2 mRNA binding protein 2)
- RUNX1 (RUNX family transcription factor 1)

Decreased expression (100):
- HSP90B1 (heat shock protein 90 beta family member 1)
- PTMA (prothymosin alpha)
- TP63 (tumor protein p63)
- ERO1A (endoplasmic reticulum oxidoreductase 1 alpha)
- FTL (ferritin light chain)
- CADM2 (cell adhesion molecule 2)
- DST (dystonin)
- TMSB10 (thymosin beta 10)
- HSP90AA1 (heat shock protein 90 alpha family class A member 1)
- RAB7A (RAB7A, member RAS oncogene family)
- FMNL2 (formin like 2)
- DPYD (dihydropyrimidine dehydrogenase)
- ZDHHC14 (zDHHC palmitoyltransferase 14)
- SEMA3C (semaphorin 3C)
- PRELID2 (PRELI domain containing 2)
- TXNIP (thioredoxin interacting protein)
- SPAG9 (sperm associated antigen 9)
- GAPDH (glyceraldehyde-3-phosphate dehydrogenase)
- GBE1 (1,4-alpha-glucan branching enzyme 1)
- HSPA5 (heat shock protein family A (Hsp70) member 5)
- WSB1 (WD repeat and SOCS box containing 1)
- SP100 (SP100 nuclear body protein)
- TNS3 (tensin 3)
- RAD51B (RAD51 paralog B)
- GNGT1 (G protein subunit gamma transducin 1)
- ZNF292 (zinc finger protein 292)
- CALR (calreticulin)
- NUCKS1 (nuclear casein kinase and cyclin dependent kinase substrate 1)
- MAP1LC3B (microtubule associated protein 1 light chain 3 beta)
- TRA2A (transformer 2 alpha homolog)
- MLLT10 (MLLT10 histone lysine methyltransferase DOT1L cofactor)
- INTS6 (integrator complex subunit 6)
- BRWD1 (bromodomain and WD repeat domain containing 1)
- NEK10 (NIMA related kinase 10)
- EPHA4 (EPH receptor A4)
- PDIA3 (protein disulfide isomerase family A member 3)
- TSC22D2 (TSC22 domain family member 2)
- HNRNPC (heterogeneous nuclear ribonucleoprotein C)
- ZSWIM6 (zinc finger SWIM-type containing 6)
- DPH6 (diphthamine biosynthesis 6)
- P4HB (prolyl 4-hydroxylase subunit beta)
- TFRC (transferrin receptor)
- IMMP2L (inner mitochondrial membrane peptidase subunit 2)
- RBM39 (RNA binding motif protein 39)
- DYRK1A (dual specificity tyrosine phosphorylation regulated kinase 1A)
- DDX60L (DExD/H-box 60 like)
- FUS (FUS DNA/RNA binding protein)
- CNOT1 (CCR4-NOT transcription complex subunit 1)
- ARIH1 (ariadne RBR E3 ubiquitin protein ligase 1)
- PDIA6 (protein disulfide isomerase family A member 6)
- GARS1 (glycyl-tRNA synthetase 1)
- GOLGA4 (golgin A4)
- PIK3C2A (phosphatidylinositol-4-phosphate 3-kinase catalytic subunit type 2 alpha)
- RPS19 (ribosomal protein S19)
- PIAS2 (protein inhibitor of activated STAT 2)
- GLS2 (glutaminase 2)
- PARP14 (poly(ADP-ribose) polymerase family member 14)
- YBX1 (Y-box binding protein 1)
- RIOK3 (RIO kinase 3)
- RLF (RLF zinc finger)
- NUP58 (nucleoporin 58)
- POTEF (POTE ankyrin domain family member F)
- ARID4B (AT-rich interaction domain 4B)
- BRD2 (bromodomain containing 2)
- RNF213 (ring finger protein 213)
- SEPTIN7 (septin 7)
- WAC (WW domain containing adaptor with coiled-coil)
- CSMD3 (CUB and Sushi multiple domains 3)
- HERPUD1 (homocysteine inducible ER protein with ubiquitin like domain 1)
- STRN3 (striatin 3)
- ZCCHC7 (zinc finger CCHC-type containing 7)
- FOSB (FosB proto-oncogene, AP-1 transcription factor subunit)
- TFG (trafficking from ER to golgi regulator)
- GNPDA1 (glucosamine-6-phosphate deaminase 1)
- B2M (beta-2-microglobulin)
- CCNL1 (cyclin L1)
- HERC4 (HECT and RLD domain containing E3 ubiquitin protein ligase 4)
- MKLN1 (muskelin 1)
- CFAP299 (cilia and flagella associated protein 299)
- MCTP1 (multiple C2 and transmembrane domain containing 1)
- P4HA1 (prolyl 4-hydroxylase subunit alpha 1)
- ENO2 (enolase 2)
- HILPDA (hypoxia inducible lipid droplet associated)
- NFAT5 (nuclear factor of activated T cells 5)
- EFNA5 (ephrin A5)
- PTPRJ (protein tyrosine phosphatase receptor type J)
- LGALS3 (galectin 3)
- KDM3A (lysine demethylase 3A)
- RAB3GAP1 (RAB3 GTPase activating protein catalytic subunit 1)
- OSBPL8 (oxysterol binding protein like 8)
- OLA1 (Obg like ATPase 1)
- ZNF207 (zinc finger protein 207)
- RNF145 (ring finger protein 145)
- RYBP (RING1 and YY1 binding protein)
- FNBP1L (formin binding protein 1 like)
- AEBP2 (AE binding protein 2)
- MGAT5 (alpha-1,6-mannosylglycoprotein 6-beta-N-acetylglucosaminyltransferase)
- RCOR1 (REST corepressor 1)
- PKM (pyruvate kinase M1/2)
- PHIP (PHIP subunit of CUL4-Ring ligase complex)

Gene set: Pentoxifylline_MIA PaCa-2
Pentoxifylline perturbation in MIA PaCa-2 cell line (Tahoe Therapeutics)
